Gene set: 9hr disopyramide
Species: Rattus norvegicus
Database: Enrichr library TG GATES 2020
Set type: genes differentially expressed in rat or human cells and tissues after a compound
Resource: https://toxico.nibiohn.go.jp/english/

Genes (239):
Abhd13, Abhd15, Abhd5, Acsm5, Acyp2, Adamts7, Adh4, Akap12, Akap8l, Aldh1a7, Aldh1b1, Ammecr1l, Amotl2, Ankrd13c, Ap1s3, Apol7a, Apol9a, Por, Atp23, Atxn7l1, B3gnt2, Bcl6, Bcl6b, Bdh1, Birc2,
Bzw2, Ccdc117, Ccna2, Ccnd1, Cfl2, Chka, Cimap1b, Cish, Cldn25, Clec14a, Coq8a, Crem, Crym, Cxcr4, Cxhxorf38, Dbr1, Dbt, Ddx17, Dhcr7, Dhrs3, Dhx36, Dlgap1, Dnm1l, Dpy19l4, Drgx,
Dusp1, Dusp6, Ect2, Edem1, Eepd1, Efna1, Eif1a, Eif4e3, Eif4ebp3, Epb41, Epha2, Esm1, Esrrg, Etfrf1, Ethe1, Evi2b, Fabp7, Fads1, Fads2, Fam110c, Fam117b, Fam89a, Fan1, Fbxl17l1, Fga,
Fkbp5, Fmo2, Foxa2, Foxo3, Fzd1, Gadd45g, Gata4, Gnb5, Gpd1l, Grem2, Gstt2, Gucy1b2, Hamp, Hao2, Heatr3, Helz2, Hes1, Hexim1, Hey1, Hhex, Hnrnpu, Ier2, Ifi44, Ifi44l, Inhba,
Ints2, Irak3, Irf2bpl, Irf7, Irf9, IRGM1, Irgq, Irs2, Jun, Kbtbd2, Kif16b, Kif21a, Klhl2, Krt79, Laptm4b, Larp4b, Lin7a, LOC100366216, LOC100909491, LOC100911030, LOC100912041, LOC102549203, LOC102553917, LOC500013, Lrig3,
Lurap1l, Mapkapk3, Mcm10, Mcrip2, Mdfic, Mlxipl, Mmachc, Morc4, Mtx2, MUP8, Mx1, Mybl1, Myc, Myo1b, Myo5b, Nap1l1, Ncald, Ndufaf4, Nectin2, Nedd9, Nim1k, Nipal2, Nrep, Nsmce3, Onecut1,
Onecut2, Otud1, Pabpc1l2a, Paqr7, Parp9, Pdk4, Pla2g12a, Plekhb1, Plekhf1, Plin2, Pmepa1, Polg2, Ppm1k, Ppp1r3b, Ptgis, Rapgef5, Rarres1, Rcan1, RGD1559600, Rhbdf1, Ripk2, Rnf170, Rnf39, Rragd, Rrp12,
Rsrp1, RT1-S3, Rtp3, Rusc2, Sall1, Scarb1, Sema6a, Serpina7, Sgf29, Sh3yl1, Sigmar1, Slbp, Slc13a5, Slc17a2, Slc25a15, Slc25a25, Slc25a32, Slfn5, Sltm, Smc2, Socs2, Sowahb, Spring1, Spry1, Spsb1,
Sqor, Srd5a1, Stard13, Svil, Tap1, Tcea3, Them4, Timm8a1, Tirap, Tmem144, Tmem161b, Tmem38b, Tnfaip3, Tnfaip8l1, Tp53inp1, Trak1, Trdmt1, Trim26, TRIM34B, Trim36, Trim5, Ttc3, Ube2d3, Ugt2a1, Ugt2b1,
Usf2, Vasn, Vegfa, Vgll4, Vps37b, Wdpcp, Xbp1, Zbtb38, Zdhhc23, Zfp354a, Zfp395, Zfp455l1, ZFP750, Zscan5b
